# CRCGN008_HEPG2_24H:I04

Organism: Homo sapiens
Source: Harmonizome dataset Carcinogenome Chemical Perturbation Carcinogenicity Signatures
Set type: small molecule perturbation
Association: gene-small molecule perturbation associations by differential expression of gene following small molecule perturbation
Measurement: gene expression by L1000 assay

methotrexate 2.59 um perturbation at 24 h in HEPG2 (Carcinogenome)

Increased expression (219):
CDPF1 P4HTM CNPY3 LSR INPP1 AGL DNAJB2 IER3 KIFBP GLRX ACOT9 TIMP2 PPARG LCN2 EGF CXCL2 CDCA4 IGFBP3 NOTCH1 CAPN1 SPAG7 SQOR MVP FZD7 IKZF1
S100A4 LGALS8 DYNLT3 NR1H2 CCP110 NPC1 LAP3 SLC25A14 ARL4C CHMP6 CLPX HOXA10 GTPBP8 SLC35F2 LOC124907782 KHDC4 DUSP4 TGFBR2 SOX4 MAFF GHR PXDC1 DUSP6 P4HA2 GRB10
BLVRA CEBPD VAT1 ARAP2 TWF2 FAT1 VGLL4 PKN1 CORO1A TRIB1 WDTC1 MUC1 BCOR RALB CUL4B ANGPTL4 KLHL9 PSMB8 PRKCD PEX11A MAP7 CLTB PPP1R13B CALCOCO1 ITFG1
ATP6V1D BAZ2B SERINC1 IGF2R CASP2 SQSTM1 NR1D2 GPER1 MTHFD2 ECHDC2 BRD9 KDM5A MICALL1 IFT20 KDM3A DNM1L ATP9A KEAP1 NUDC GNAZ ANXA1 EDN1 EZH1 S100A13 SIRT3
DDX10 ZSCAN9 PCDHGA5 CSNK1E NPDC1 SKAP2 VAMP8 SYNE3 HSPA1A TLE5 KRT19 GPATCH8 DCK ZNF84 CRY2 VPS11 CYCS SPRY2 TACC2 GOLT1B CDC25B PNKP TXNIP XPC CD40
WHRN E2F2 EPS8L2 RAB11FIP2 ATP6V1E1 INPP5K FIG4 EGR1 ZNF195 RBP4 RHBDF1 TMSB4X EFHC1 DOK1 CD58 ABHD5 KRT15 HP1BP3 NT5M DYNC1I2 EPCAM ZNF136 IL7R DRAP1 CASC3
RBMX2 RHOF CST2 PTCRA TCL1A HIGD1A ARID5A SLC1A1 PRSS16 CST1 CRY1 APPL2 PKIG ZNF589 TFDP2 TNFSF12-TNFSF13 SNRNP27 ATP8B1 SUN2 MBNL2 P3H3 ADGRE5 AAMDC SLCO4C1 BICRAL
DIP2A DNM1 LDHA BCL2L1 DHRS7 ZFAND5 CDK7 CENPC PARP8 S100A6 PPP2R5B DUSP8 KLHL24 WDR7 OPTN ARL17B ITGB5 AXIN1 MDM4 WNT11 CEL MED15 ATP1B1 CD59 PMAIP1
RTN4 CD19 TMC5 TRAK1 TRIOBP NPIPB4 TMED1 CD24 PTPN6 LSG1 SIGLEC15 DEAF1 LOC127933115 BTG2 PLOD3 ZNF783 PPP4R3B EIF2B2 AGBL5

Decreased expression (254):
CDC20 NT5DC2 AURKB PLK1 ISOC1 CEBPA ANKRD10 PSRC1 TMEM109 FGFR4 CPSF4 ARID5B OXA1L HMGCR CCNB1 CD320 TCTN1 B4GAT1 ICAM3 FASTKD5 CCNA2 TIMM9 DNAJA3 IARS2 SLC7A5
LAGE3 HADH HMGCS1 DHX29 MAPKAPK5 PCNA MRPS2 RPP38 DDX3Y TCERG1 LDHD NIT1 SH3D19 RXYLT1 BUB1B PLA2G15 DDIT4 POLE2 NR2F6 NLRP2B RUVBL1 PSMG1 TOP2A INTS3 TARBP1
RBM15B NENF CNOT7 ITGAE HEBP1 UQCC1 LBR LYRM1 MELK IDH1 SOAT2 NFKBIA LSM5 RPIA ENTR1 CDKN3 ABCB6 IL36G CDCA3 ELAVL1 THAP11 NEIL3 BIRC5 CIAPIN1 CASP7
NAA15 EXOSC8 DAG1 ERCC6L UQCR10 TGFB3 FDFT1 CETN3 PCK2 DNAJC11 PYCR1 MAP3K4 NDUFB5 NRIP1 PECR ALDOC TMEM177 PCDH17 DBF4 UBE2C G3BP1 FFAR2 UGT2A3 HEATR3 SYCP1
TBC1D31 GTF2A2 TEAD4 CPAMD8 SUV39H1 MRPS33 PRUNE1 MRPL12 POLR1G SPDL1 HSD17B10 ENAH THEM6 COQ9 HMG20B UNC5C RABEPK DNAJC15 MLEC AZGP1 TIMM8A ADGRB3 LYSET SDF2L1 PCID2
MAD2L1 PNPLA3 MYH10 GINS1 OIP5 ATXN2 MYCBP MAB21L2 PPP1R10 PIPOX CSTF3 DFFB PDF NUDT6 MRPL34 HNMT ATP6V0B FANCG DGKH SUCLG2 UBE3C STARD13 GAA ECH1 SMG8
DDX28 STUB1 NUS1 MYO10 OXSM LSM4 KRCC1 CEP55 GCSH PMS1 ARL5A CDKN2B ZDHHC6 AURKA SLC29A2 MKKS DHCR7 CCNF PGRMC1 ZSCAN5A GSTM2 SNRNP25 HMOX2 FGD1 PARPBP
HMGN1 TIPARP RPUSD2 TEAD1 SLC38A6 CBR1 OSBPL11 GATA4 NCAPD2 DPH5 KCND1 CCL7 ST3GAL6 TUBB6 LMNB1 PDE3A POP5 CENPS-CORT MRPL11 ARSF RIDA PPA2 FASTKD3 NHERF1 IL36RN
PFAS CLCN5 PNLIPRP2 RPN1 HMG20A UQCRFS1 UBE2V2 PDSS1 COL3A1 HMGB2 EDEM3 EYA4 HSPA14 RACGAP1 MRPL35 CDK4 TRIM14 PIMREG HSDL2 NUP62 TSEN34 FABP1 CDK1 PUS1 GNA13
PTCD1 SMAD5 GTF2E1 ZMIZ1 DEFA5 NGRN RNF139 FPGT KANSL1 PDCD5 NUP37 WDR12 NECTIN3 VAPB DTYMK LSM6 CRELD2 MRPL16 PITX2 PLCE1 KIF18B TFDP1 SLC25A1 NXT1 PTDSS1
SCGB1D1 BCHE PMM2 NME4
